# Crispr Non-Canonical Nucleosome Baf GSE129846 10

Organism: Mus musculus
Source: Enrichr library RNAseq Automatic GEO Signatures Mouse
Set type: genes differentially expressed between conditions of a GEO RNA-seq study

Up-regulated or higher (250):
Aars1, Abcd3, Adgrl1, Afdn, Ahi1, Aldh18a1, Aldh2, Amz2, Anapc15, Angptl2, Anp32b, Ap3s1, Apex1, Armcx4, Asns, Atf4, Atic, Atp5mf, Basp1, Bcat1, Bzw2, C1qbp, Carnmt1, Ccl3, Cct3,
Cct5, Cct7, Cdc45, Cdca7, Cdca7l, Cinp, Cks1b, Cks2, Clpb, Cnn3, Ctps1, Ddx1, Ddx3y, Dap3, Dntt, Dtl, Dut, Eef1b2, Eef1g, Egr2, Eif2b3, Eif2s2, Eif4a-ps4, Eif4e, Eno2,
Epb41l2, Ezh2, Fabp5, Fam98a, Fam98b, Fbl, Fh1, Fkbp4, Fubp1, Fzd7, Gar1, Gars1, Rgs16, Gm10052, Cycs, Gm10275, Gm28661, Gm29216, Gnl2, Grin1, Hax1, Hccs, Hdac2, Hmgb2, Hmgb3,
Hmgn1, Hmgn5, Hnrnpa1, Hnrnph1, Cpd, Hsp90ab1, Hspa4l, Hspa9, Hspe1, Htra2, Iars1, Ifrd2, Igfbp4, Ilf3, Impdh2, Insig1, Ints6l, Ipo5, Irf4, Irf8, Kdm5d, Knstrn, Lig1, Lmnb1, Lsm3,
Lta, Lyar, Map9, Marcksl1, Mcm10, Mcm2, Mcm3, Mcm4, Mcm5, Mcm6, Mcm7, Me2, Mex3a, Atr, Morf4l2, Pfn2, Mrpl23, Mrps10, Mrps25, Mrto4, Mt1, Mt2, Mtf2, Myb, Naa10,
Nap1l1, Nars1, Ncf1, Ndufs6, Nedd4, Nhp2, Nme2, Noazfp, Noc2l, Nop56, Npm1, Nr4a3, Nsun2, Nup107, Nup205, Orc1, Pa2g4, Pabpc4, Paics, Park7, Parp1, Pdap1, Pde7a, Pebp1, Pfdn5,
Pkp2, Pla2g12a, Plxna3, Polr3e, Prelid3b, Prps1, Psat1, Ptk2, Ptma, Lars1, R3hcc1, Rabggtb, Ran, Ranbp1, Rbbp7, Rbm17, Rbm3, Rbmxl1, Rbpj, Rcc2, Rdx, Rpl10, Rpl13, Rpl14-ps1, Rpl21,
Rpl27a, Rpl30, Rpl35, Rpl36a-ps2, Rpl39, Rplp2, Rps12-ps9, Rps13, Rps2, Rps27a, Rps8, Rpsa, Rrp1b, Ryk, Sap30, Sec61g, Selenbp1, Selenoh, Sem1, Set, Sgk1, Spp1, Shmt2, Slc25a23, Slc25a5,
Slc29a1, Slc35g1, Slc39a8, Slc7a1, Smyd2, Smyd3, Snrpa1, Snrpd3, Snrpf, Acat2, Spc24, Spire1, Srsf7, Ssrp1, St13, Stk38l, Stoml2, Swi5, Syce2, Syngap1, Tars1, Tbc1d31, Tcp1, Tfrc, Tgfbr1,
Tgm2, Thg1l, Timeless, Timm8a1, Tipin, Tns4, Tomm20, Tomm7, Topbp1, Ttc3, Tube1, Uap1, Ublcp1, Uhrf1, Umps, Usp11, Uty, Vdac2, Vldlr, Wdr43, Xpot, Yars1, Ybx1, Ybx3, Zfp422

Down-regulated or lower (250):
Oas3, Trib2, Micall1, S100a4, Cables1, Tafa3, Fli1, Pglyrp2, Tgtp2, Rasa3, Mxd1, Prdm1, Zbtb4, Rin3, Ighm, Maml2, Hipk2, Slc12a6, Dock8, Vps37b, Il2rb, Zbtb42, Stat4, Arid5b, Havcr2,
Ca5b, Slfn8, Socs3, Evl, Ifi206, Elf4, Dlgap4, Bcl2l11, Cmip, Mylip, Parp12, Ifi209, Ptpn13, Lpp, Npc2, Actn1, Jaml, Tha1, Gpr146, Lgals3, Nrp1, Itgb3, Fut8, Vasp, Gramd2b,
Tent5c, Dusp7, Trgc2, Slfn5, Slc36a1, Nacc2, Ifi208, Pim2, Nlrc5, Laptm5, Foxo1, Sh2d3c, Ep300, Cacna1c, Lgals3bp, Syk, Ikzf3, Cd52, Pbxip1, Cdc42se1, Rap1gap2, Ppp1r9b, Eeig1, Parp14, Gna15,
Gzma, 9930111J21Rik1, Rasgrp1, Axin2, Gzmc, Irs2, Nipal3, Cfap91, Abhd2, Rnf144a, Capn2, Gm26992, Cd8a, Cmpk2, Tnrc6b, Cd8b1, Tmem64, Abr, Ltf, Lsp1, Irak2, Rassf2, Rbpms, Napsa, Emb,
Fes, Setd1b, Usp28, L1cam, Atf7ip, Ccr2, Gpsm3, Snx9, Klf13, Tcp11l2, Prkx, Arap2, Gpr55, Lpcat4, Gnaq, Oas2, Itpkb, Txnip, Vps13c, Il6st, Gzmb, Ppm1l, Resf1, Tbc1d20, Macf1,
Sla2, Cyth4, Ighd, Tent5a, Gucy2e, Rom1, Lrrc32, Rasgrp2, Tigit, Myo6, Ripor2, Il1rl1, Serinc3, Slc39a6, Kcna3, Tcf7, Pygm, Gzmd, Lasp1, Il2rg, Ablim1, Rigi, Ankrd44, Nod1, Ptk2b,
Rxra, Jak1, Kbtbd11, Hsd11b1, Pag1, Lime1, Cd27, Tanc1, Drc1, Tgfbr2, Rarg, Pea15a, Hip1r, Klf2, Tnfrsf26, Rcsd1, St6gal1, Gbp7, Adamtsl4, Atp8b4, Rab11fip1, Lrrc8c, Ppm1h, Abcg1, Parp4,
Ptpn9, Glipr1, Vsir, Tapbp, Tasp1, Osbpl5, Itih5, Pcyt1a, Tmem229b, Slfn1, Bin2, Fxyd5, Tmem63a, Lbh, Samhd1, Ly6c1, Nin, Akna, Lfng, Spn, Klf7, Tor1aip1, Ube2h, Atp6ap1, Itm2c,
Lilrb4a, Ppp1r18, Atp10a, Fam53b, Kat6a, Klf3, Arhgef18, Frmd5, AIM1, Gpld1, Actr3b, Gvin1, Gbp4, Grb7, Rapgef2, Irf2, Nav2, Baz2a, Tnfsf10, Ube2l6, Runx3, Pde2a, Man2a2, Aak1, Dok2,
Cdc25b, H3f3c, Rpl36-ps12, Cblb, Nfatc2, Epsti1, Smpd1, Ly6e, Gvin3, Gata3, Lilrb4b, Madd, Arl4c, Ecm1, Gm8797, Myadm, Ifitm1, Rasgrp4, Als2cl, Rnf44, Klrk1, Ifitm3, Myo1f, Pik3r5, Satb1

Study: GSE129846
